Gene set: Pifithrin
Species: Homo sapiens
Database: Enrichr library LINCS L1000 Chem Pert Consensus Sigs
Set type: genes differentially expressed after treatment with a drug or compound
Resource: https://maayanlab.cloud/sigcom-lincs/#/Download

Up-regulated or higher (243):
GPATCH8, TMPRSS11E, AKR1C1, HMGCS2, TP53I3, MBTPS1, AREG, TIPARP, JCHAIN, INTS6, TSKU, UCHL1, BATF3, MYO1E, TUBB2B, FABP5, INPP5F, DUSP2, NAT1, RRS1, RABAC1, EIF4H, MAMLD1, IRX5, POU2AF1,
WASF1, ZIC3, UPK1B, AKR1B10, CERS2, JADE2, SCUBE2, ELANE, RUBCN, NFATC4, TFF1, PAK3, FAM117A, CYP1B1, SCG5, DPT, AHCYL2, SFRP1, EIF3F, SPRED2, ACKR1, CD79A, SCGB2A2, FUT9, FLNB,
HOXA1, IGFBP6, ATP1A1, TSC22D2, CAPN2, FLT3, HTRA2, LMNA, CRIP1, RHOC, PXDN, ARHGAP19, IL1B, TPBG, KRT20, BEX1, HPGD, DHRS3, GABBR1, FIS1, PGLS, MZB1, CTSO, BRINP3, YLPM1,
STAT4, VPS72, CRCT1, ANKRD28, RAB11FIP1, RHBDF2, CA11, PIEZO1, LPCAT4, TNFSF9, S100A7, TRIM16, GSDME, PSG5, IFI35, S100A10, SPINK2, CYTH1, EREG, CTSG, PBX1, GNG11, TNFRSF17, NF1, USP11,
STK10, GC, VAV1, CLIP3, PLK1, CHD7, KIT, PTGES, FNBP1L, KAT2B, STK26, FXYD5, ISG15, TMED9, KLK5, GAPDH, DSP, GAL, PFKP, SYT1, SSH1, DYNC1H1, GSE1, IGSF3, ICAM1,
TSPAN7, EZH1, PEG10, UST, PBX3, ABCD3, PTER, NEIL3, GSTA1, RHOF, CA2, ITSN2, CPT1A, CRK, ITGB7, EEF1A2, BCAT2, SDC4, CACNA1A, TUT4, UBL3, EMP3, DNTTIP2, POLD4, ADA,
VAT1, GLDC, MX1, MMS19, PRKCB, HLA-B, TFPI2, TUBB2A, PRKAR2B, MAP3K9, NAV3, LAMB1, LIPF, CCDC92, IFI16, PTGER3, LRRC15, STAP1, IVL, ADD3, HNRNPA0, NCOA2, HMG20B, TNFRSF21, MYOF,
TIMP4, GPX3, PTGIS, HTRA1, PPFIBP2, SPAG9, LUC7L3, FKBP11, IRF4, BST2, CIDEC, NELL2, NDN, MN1, PSEN1, GOLM1, ALDH3A1, SI, CRABP2, TTR, PEG3, IFNAR1, AHNAK, SERPINB2, KRCC1,
AUTS2, HAVCR1, UBE2L6, SLC38A1, UGT8, SERPINE2, TMEM255A, NMT1, CBR3, CCL2, SRC, STMN2, GAB2, VDR, FBLN2, FAM3C, JUP, COMP, PRPF8, ZFP36L2, NVL, LARP4B, INA, COG2, ALB,
CYP1A1, MICALL1, DEFB1, CREB3L2, HSPA4L, ACADVL, SPINK1, TPD52, AKR1C2, PRKD2, PRAME, CALML3, CA12, SYNGR3, CISD1, FXR2, ATP2B4, ARHGAP45

Down-regulated or lower (248):
A2M, ACSL3, ACTG2, ADAMTS1, AHSP, AK1, ANOS1, ANXA3, APOC2, AQP3, ARHGEF3, ARID4B, ASPN, ATP6V0B, BAD, BBX, BCAT1, BCL2A1, BGN, BHLHE41, BIRC2, C1QA, C1QB, C3, C5AR1,
CALD1, CAMK2N1, CAMP, CANX, CASP2, CCL18, CCL20, CCN1, CCN2, CD14, CD163, CD302, CD4, CD46, CD55, CD7, CDC42EP3, CDC45, CDK7, CETN2, CFB, CFI, CHI3L1, CHMP4A, CLDN10,
CLEC7A, CNDP2, CNN1, COL11A1, COL1A2, COL3A1, COL6A3, COPS7A, CP, CSF3R, CSRP1, CTTN, CXADR, CXCL14, CXCL8, CYBB, CYP4B1, DES, DKK1, DLD, DLK1, DNAJA1, DNAJB1, EDNRA, EEF1E1,
EHF, EIF2S3, EIF5A, EMX2, ENC1, ENO2, ENY2, EOGT, EPCAM, EPYC, EYA2, F13A1, FBN2, FCER1G, FCGR2A, FCGR3B, FPR1, FYB1, G3BP1, GALNT3, GDF15, GIMAP6, GLUL, GNG10, GNLY,
GPM6B, GSTT2, HBB, HEY1, HMGCS1, HNMT, HS2ST1, HS3ST2, HSPA1A, IDH1, IFITM1, IFITM3, IGF1, IGFBP5, IL13RA2, IL1R1, ITGAE, JAG1, KLF5, KLHL2, KLK2, KLK3, KRT23, LDB2, LDLRAD4,
LGALS3, LGR5, LIMCH1, LIMS1, LPAR6, LRRC17, LSM5, LXN, LYZ, M6PR, MAFB, MAN1C1, MARCKSL1, MECOM, MET, MFHAS1, MGP, MICAL2, MMP12, MMP7, MORC4, MOXD1, MS4A4A, MSLN, MSMB,
MTUS1, MUC5B, MYBPC1, MYH11, NANS, NCALD, NEDD9, NFIB, NGRN, NNMT, NPDC1, NPL, NPY, NR2F1, NR4A1, NREP, NUAK1, NUPR1, OLFM4, OSBPL10, PACSIN3, PCP4, PCSK1, PDE4D, PDLIM3,
PDLIM5, PLA2G2A, PLA2G7, PLCB1, PLN, PMEPA1, PODXL, PPP3CA, PRDX2, PRF1, PRKACB, PRPF4, PTGDS, PTGS2, PTPRO, PTX3, RAMP1, RNASET2, RPS4Y1, RUBCNL, S100A2, S100A8, S100P, SAT1, SCML1,
SELENOP, SEPHS2, SERINC5, SERPINA1, SERPINB5, SLC31A1, SLC39A8, SLC44A4, SLC47A1, SLC6A14, SLPI, SMYD2, SOX9, SRGN, SRP9, ST6GALNAC5, STK38L, STUB1, TACSTD2, TAGLN, TCF7, TCIM, TFPI, TFRC, TGFBI,
TMC5, TMEM123, TMEM158, TMEM176B, TNNC1, TOR1A, TPM2, TPM3, TSC22D1, TSNAX, TSPAN1, TSPAN8, TXN, TYROBP, UCP2, UFM1, VDAC1, VEGFA, VIM, WFDC2, ZBTB18, ZDHHC6, ZNF468
